Organism: Homo sapiens
Source: Harmonizome dataset LINCS L1000 CMAP Chemical Perturbation Consensus Signatures
Set type: small molecule perturbation
Association: gene-small molecule associations by differential expression of gene following small molecule perturbation
Measurement: gene expression by L1000 assay

Increased expression (1):
- HSPA1A (heat shock protein family A (Hsp70) member 1A)

Gene list: puromycin
An aminonucleoside antibiotic, derived from the Streptomyces alboniger bacterium, that causes premature chain termination during translation taking place in the ribosome. (Chemical Entities of Biological Interest Ontology, CHEBI_17939)
